# BC-22-OI74_1uM

Organism: Homo sapiens
Source: Harmonizome dataset NIBR DRUG-seq U2OS MoA Box Gene Expression Profiles
Set type: drug perturbation
Association: gene-drug perturbation associations by differential expression of gene following drug perturbation
Measurement: gene expression by RNA-seq

Dose=1uM, HhAntag, Hedgehog Signaling Inhibitors targeting SHH, SMO, IHH, DHH (Novartis, 9911630)

Increased expression (5):
- ELOB (elongin B)
- LOC112694756 (uncharaterized LOC112694756)
- SNX8 (sorting nexin 8)
- RPS28 (ribosomal protein S28)
- BOP1 (BOP1 ribosomal biogenesis factor)

Decreased expression (3):
RPL11, NFKBIA, LRRC37B

Link: https://pubchem.ncbi.nlm.nih.gov/compound/9911630
